# MGS1407 Murine muscle 6h post treatment TLR4 agonist GLA v control PBS treated GSE43373

Organism: Mus musculus
Source: Enrichr library SysMyo Muscle Gene Sets
Set type: genes differentially expressed in disease samples or models against controls
Resource: http://sys-myo.rhcloud.com/

Up-regulated or higher (284):
Ackr1, Acod1, Actb, Actr3, Adamts4, Adm, AI607873, Akap12, Apobec1, Apold1, Arg2, Arhgdib, Arrdc4, Atp8b1, AW112010, Axl, Basp1, Bcl3, Birc3, Bst1, Bst2, Calhm6, Casp4, Ccl11, Ccl12,
Ccl2, Ccl3, Ccl4, Ccl5, Ccl6, Ccl7, Ccl8, Ccl9, Ccr1, Ccrl2, Cd14, Cd274, Cd40, Cd44, Cd52, Cd53, Cdc42se1, Cebpb, Cebpd, Cemip2, Cers6, Cfp, Ch25h, Chi3l1, Chil3,
Clec4a3, Clec4d, Clec4e, Clec4n, Clic1, Clic4, Cmpk2, Cnn3, Coro1a, Coxfa4l3, Cpa3, Csf2rb, Csf2rb2, Csf3, Ctps1, Ctse, Ctss, Cxcl1, Cxcl10, Cxcl2, Cxcl9, Cybb, Cyp1b1, Cyp51, Cyp7b1,
Cytip, Dck, Dmxl2, Dram1, Dtx3l, Dusp1, Dusp6, Ehd1, Lbp, Eif2ak2, Emilin2, F13a1, Fam107b, Fas, Fcer1g, Fcgr2b, Fcgr3, Fcgr4, Fermt3, Flvcr1, Fosl2, Gbp2, Gbp2b, Gbp3, Gbp7,
Gch1, Gm20559, Gmfg-ps, Gmppb, Gpr84, H2-K1, Hcar2, Hck, Helz2, Herc6, Hif1a, Hpcal1, Icam1, Id2, Ier3, Ifi202b, Ifi204, Ifi209, Ifi35, Ifi44, Ifi44l, Ifih1, Ifit1, Ifit1bl1, Ifit2,
Ifitm1, Ifitm2, Ifitm3, Ifitm6, Iigp1, Ikbke, Il13ra1, Il17ra, Il18, Il1a, Il1b, Il1rn, Il6, Irf1, Irf2, Irf7, Irf9, Irgm1, Isg20, Itgam, Itgb2, Junb, Klf6, Lcn2, Lcp2,
Lgals3, Lgals9, Litaf, Lst1, Ltb, Ly6a, Lyn, Lyz2, Map3k8, Marcks, Marcksl1, Mcemp1, Mcoln2, Mefv, Mlkl, Mmp13, Mmp3, Mmp9, Mndal, Mpeg1, Ms4a4c, Ms4a4d, Ms4a6b, Ms4a6d, Msn,
Mx1, Mxd1, Nmi, Ncf4, Ncoa7, Nedd9, Nfkbia, Nfkbie, Nfkbiz, Nherf1, Nlrc5, Nus1, Oasl1, Oasl2, Parp12, Parp14, Parp9, Phf11d, Plac8, Plat, Plek, Plscr2, Pnp, Prom1, Cap1,
Psmb8, Psmb9, Ptprc, Ptx3, Pycard, Rab20, Rab32, Rab8b, Rac2, Rap1b, Rcn1, Relb, Rhob, Rhoc, Rigi, Rilpl2, Rin2, Rnd1, Zfp36, Rnf149, Rnf213, Rsad2, Rtp4, S100a8, S100a9,
S1pr3, Saa3, Samd9l, Samhd1, Samsn1, Sdc4, Sec23b, Sell, Selp, Selplg, Sema4c, Serpina1b, Serpinb2, Slc10a7, Slc15a3, Slc41a2, Slfn2, Slfn4, Slfn8, Slfnlnc, Slpi, Socs3, Sp100, Spi1, Sptlc2,
Sqle, Srgn, Sting1, Stk17b, Stx11, Tasl2, Tdrd7, Tes, Tfpi2, Tgm2, Themis2, Tifa, Tlr1, Tlr2, Tlr3, Tnf, Tnfaip2, Tnfaip3, Tnfaip6, Tnfsf10, Tor3a, Lcp1, Trim30a, Tyrobp, Upp1,
Usp18, Vasp, Vcam1, Vcan, Vwa5a, Wfdc17, Wfdc21, Wsb1, Zbp1

Study: GSE43373
